Gene set: CRCGN014_HEPG2_24H:O16
Species: Homo sapiens
Database: Harmonizome dataset Carcinogenome Chemical Perturbation Carcinogenicity Signatures
Description: benzoin 39.8 um perturbation at 24 h in HEPG2 (Carcinogenome)
Set type: small molecule perturbation
Association: gene-small molecule perturbation associations by differential expression of gene following small molecule perturbation
Measurement: gene expression by L1000 assay

Increased expression (46):
- P4HTM (prolyl 4-hydroxylase, transmembrane)
- CIAO3 (cytosolic iron-sulfur assembly component 3)
- PPARG (peroxisome proliferator activated receptor gamma)
- DHDDS (dehydrodolichyl diphosphate synthase subunit)
- SMIM40 (small integral membrane protein 40)
- PEX11A (peroxisomal biogenesis factor 11 alpha)
- EPN2 (epsin 2)
- SQOR (sulfide quinone oxidoreductase)
- DENND2D (DENN domain containing 2D)
- GPD1 (glycerol-3-phosphate dehydrogenase 1)
- LEP (leptin)
- MAP7 (microtubule associated protein 7)
- GSTZ1 (glutathione S-transferase zeta 1)
- GNG3 (G protein subunit gamma 3)
- NMU (neuromedin U)
- SAMD14 (sterile alpha motif domain containing 14)
- KCNIP2 (potassium voltage-gated channel interacting protein 2)
- DYRK3 (dual specificity tyrosine phosphorylation regulated kinase 3)
- KRT3 (keratin 3)
- MEGF8 (multiple EGF like domains 8)
- MUS81 (MUS81 structure-specific endonuclease subunit)
- MSI1 (musashi RNA binding protein 1)
- GNA12 (G protein subunit alpha 12)
- CIDEA (cell death inducing DFFA like effector a)
- SRC (SRC proto-oncogene, non-receptor tyrosine kinase)
- VPS9D1 (VPS9 domain containing 1)
- MAOA (monoamine oxidase A)
- SSB (small RNA binding exonuclease protection factor La)
- ZBTB16 (zinc finger and BTB domain containing 16)
- ATP6V1G2 (ATPase H+ transporting V1 subunit G2)
- KIF20A (kinesin family member 20A)
- NPR1 (natriuretic peptide receptor 1)
- ENTPD2 (ectonucleoside triphosphate diphosphohydrolase 2)
- TRIM9 (tripartite motif containing 9)
- CLPX (caseinolytic mitochondrial matrix peptidase chaperone subunit X)
- SLC7A10 (solute carrier family 7 member 10)
- AQP7 (aquaporin 7)
- FNDC4 (fibronectin type III domain containing 4)
- RDH5 (retinol dehydrogenase 5)
- LIPE (lipase E, hormone sensitive type)
- TIMP4 (TIMP metallopeptidase inhibitor 4)
- VWA5A (von Willebrand factor A domain containing 5A)
- SYP (synaptophysin)
- MMP15 (matrix metallopeptidase 15)
- HAMP (hepcidin antimicrobial peptide)
- SPAG16 (sperm associated antigen 16)

Decreased expression (28):
- MRPS2 (mitochondrial ribosomal protein S2)
- YME1L1 (YME1 like 1 ATPase)
- SCAND1 (SCAN domain containing 1)
- KDM3A (lysine demethylase 3A)
- FIS1 (fission, mitochondrial 1)
- ZDHHC6 (zDHHC palmitoyltransferase 6)
- TLR4 (toll like receptor 4)
- RPS5 (ribosomal protein S5)
- FGFR4 (fibroblast growth factor receptor 4)
- LDHD (lactate dehydrogenase D)
- MTPAP (mitochondrial poly(A) polymerase)
- MACF1 (microtubule actin crosslinking factor 1)
- ATP6V1D (ATPase H+ transporting V1 subunit D)
- RFC2 (replication factor C subunit 2)
- SEC16A (SEC16 homolog A, endoplasmic reticulum export factor)
- PAEP (progestagen associated endometrial protein)
- PKIG (cAMP-dependent protein kinase inhibitor gamma)
- SUPV3L1 (Suv3 like RNA helicase)
- PMPCA (peptidase, mitochondrial processing subunit alpha)
- SACS (sacsin molecular chaperone)
- CPNE3 (copine 3)
- CD58 (CD58 molecule)
- WAC (WW domain containing adaptor with coiled-coil)
- PECR (peroxisomal trans-2-enoyl-CoA reductase)
- ITGB1BP2 (integrin subunit beta 1 binding protein 2)
- GADD45G (growth arrest and DNA damage inducible gamma)
- KLK11 (kallikrein related peptidase 11)
- NELFB (negative elongation factor complex member B)
